# Lucanthone_NCI-H23

Organism: Homo sapiens
Source: Harmonizome dataset Tahoe Therapeutics Tahoe 100M Perturbation Atlas
Set type: drug perturbation
Association: gene-drug perturbation associations by differential expression of gene following drug perturbation
Measurement: gene expression by RNA-seq

Lucanthone perturbation in NCI-H23 cell line (Tahoe Therapeutics)

Increased expression (100):
TXNRD1 TRIO GRAMD1B KPNA4 TFPI2 MARCHF4 ZFAND3 CRIM1 HNRNPA2B1 CCNL1 ELL2 HERC4 GATAD2B KLF7 SMAD3 SFPQ SND1 MYH9 SNRNP200 ATP11A EXOC6B NABP1 HIVEP2 RTN4 PLCB4
PLEC THSD4 WDR43 EEF1A1 GSK3B ETS1 RUSC2 OGT RNF145 BIRC6 PCBP2 EIF4G2 ADAM9 EXT1 ANXA5 TPM3 SMURF2 NHS BRD4 POLR2B STAT1 USP9X WNK1 IMMP2L KMT2C
OGA ACTN1 RUNX1 TSC22D2 SIN3A TBK1 TEAD1 KCNMA1 DENND1A ADAM17 MCL1 SPRED2 DCBLD2 RB1CC1 DCAF8 PUM2 ACTR3 LRP6 IGF2BP3 DOCK5 DST DDAH1 HNRNPA1 PTPN11 SHB
KCNQ5 DHX15 ANKRD11 HNRNPM MACF1 BCAS3 TRIP12 BRD2 DIDO1 RLIM SMYD3 NCAPG2 ZNF644 NCKAP1 USP24 DDX39B PPP3CA UBE2D3 CTNNA1 UBR4 TSPAN9 KDM2A AKT3 MYPN C2CD5

Decreased expression (100):
GAPDH PTMA VIM HSP90B1 HSPA5 TMSB10 ERO1A PDE4D SYNE2 ITPR2 TPI1 PABPC1 ACTG1 YBX3 TPT1 GNAS RAD51B TANC2 HMGA2 EML4 HSP90AA1 AKAP12 RPS8 TOP2A MT2A
SCD TUBA1B STC1 WSB1 NCOA7 DEK TPM4 S100A10 NAP1L1 IFI6 RACK1 RPL37 RPS3 RPL12 SLC25A37 PDIA3 TPM2 MARCKS ATP5F1B LMAN1 FTL RPS25 RPL34 CANX UBB
ARPC2 RPLP0 RPS21 RPLP1 DTNB STAU1 ATRX RPL37A TAS2R14 RPL8 SMCHD1 MT1X PRH1 SRP72 MORF4L2 ENOSF1 PPP2R5E YWHAB RPS29 PYGL PPDPF HSPD1 PFN1 VDAC1 ENO1
CCND2 MRPS5 AP3B1 EGR1 SCAF11 EIF2AK1 P4HB KPNB1 CALM1 TUBB RPL9 KMT2A UBC RPL31 ACTR2 RPS19 RPS15 TAX1BP1 KTN1 FSCN1 CALR CCT3 ARID4B RPL38 HLA-B
